Gene list: Sulfisoxazole_A-172
Species: Homo sapiens
Database: Harmonizome dataset Tahoe Therapeutics Tahoe 100M Perturbation Atlas
Description: Sulfisoxazole perturbation in A-172 cell line (Tahoe Therapeutics)
Set type: drug perturbation
Association: gene-drug perturbation associations by differential expression of gene following drug perturbation
Measurement: gene expression by RNA-seq

Increased expression (100):
- PLAT (plasminogen activator, tissue type)
- AKAP12 (A-kinase anchoring protein 12)
- PLOD2 (procollagen-lysine,2-oxoglutarate 5-dioxygenase 2)
- VIM (vimentin)
- TRIO (trio Rho guanine nucleotide exchange factor)
- HDAC9 (histone deacetylase 9)
- DCBLD2 (discoidin, CUB and LCCL domain containing 2)
- ABCA1 (ATP binding cassette subfamily A member 1)
- ABL2 (ABL proto-oncogene 2, non-receptor tyrosine kinase)
- CRIM1 (cysteine rich transmembrane BMP regulator 1)
- ITGA2 (integrin subunit alpha 2)
- P4HA1 (prolyl 4-hydroxylase subunit alpha 1)
- B2M (beta-2-microglobulin)
- ERO1A (endoplasmic reticulum oxidoreductase 1 alpha)
- ASPH (aspartate beta-hydroxylase)
- PRRC2C (proline rich coiled-coil 2C)
- DOCK5 (dedicator of cytokinesis 5)
- CALR (calreticulin)
- RHOBTB3 (Rho related BTB domain containing 3)
- RBM39 (RNA binding motif protein 39)
- ELL2 (elongation factor for RNA polymerase II 2)
- GOLGA4 (golgin A4)
- PALM2AKAP2 (PALM2 and AKAP2 fusion)
- YWHAG (tyrosine 3-monooxygenase/tryptophan 5-monooxygenase activation protein gamma)
- EZR (ezrin)
- VEGFC (vascular endothelial growth factor C)
- EFNA5 (ephrin A5)
- RUNX1 (RUNX family transcription factor 1)
- PITPNC1 (phosphatidylinositol transfer protein cytoplasmic 1)
- SMYD3 (SET and MYND domain containing 3)
- ERBIN (erbb2 interacting protein)
- RAI1 (retinoic acid induced 1)
- WWTR1 (WW domain containing transcription regulator 1)
- ANKRD11 (ankyrin repeat domain 11)
- EIF1 (eukaryotic translation initiation factor 1)
- GLIS3 (GLIS family zinc finger 3)
- MB21D2 (Mab-21 domain containing 2)
- SMAD3 (SMAD family member 3)
- CD44 (CD44 molecule (IN blood group))
- EIF4H (eukaryotic translation initiation factor 4H)
- CALM2 (calmodulin 2)
- JMJD1C (jumonji domain containing 1C)
- EXT1 (exostosin glycosyltransferase 1)
- ETS1 (ETS proto-oncogene 1, transcription factor)
- KLF7 (KLF transcription factor 7)
- KMT2E (lysine methyltransferase 2E (inactive))
- PPFIBP1 (PPFIB scaffold protein 1)
- TPM3 (tropomyosin 3)
- AKAP9 (A-kinase anchoring protein 9)
- PTPN12 (protein tyrosine phosphatase non-receptor type 12)
- PTPN14 (protein tyrosine phosphatase non-receptor type 14)
- IGF2BP3 (insulin like growth factor 2 mRNA binding protein 3)
- NHS (NHS actin remodeling regulator)
- PRSS23 (serine protease 23)
- HLA-A (major histocompatibility complex, class I, A)
- EGR1 (early growth response 1)
- LUC7L3 (LUC7 like 3 pre-mRNA splicing factor)
- ANO6 (anoctamin 6)
- HLA-B (major histocompatibility complex, class I, B)
- SH3KBP1 (SH3 domain containing kinase binding protein 1)
- KMT2C (lysine methyltransferase 2C)
- BPTF (bromodomain PHD finger transcription factor)
- SYTL3 (synaptotagmin like 3)
- NFAT5 (nuclear factor of activated T cells 5)
- SERPINE1 (serpin family E member 1)
- FAM107B (family with sequence similarity 107 member B)
- PABPC1 (poly(A) binding protein cytoplasmic 1)
- S100A10 (S100 calcium binding protein A10)
- DST (dystonin)
- LMO7 (LIM domain 7)
- RNF145 (ring finger protein 145)
- MYO10 (myosin X)
- ASAP1 (ArfGAP with SH3 domain, ankyrin repeat and PH domain 1)
- WSB1 (WD repeat and SOCS box containing 1)
- HSP90B1 (heat shock protein 90 beta family member 1)
- RASSF8 (Ras association domain family member 8)
- DNMBP (dynamin binding protein)
- ZNF292 (zinc finger protein 292)
- CSTB (cystatin B)
- PLEC (plectin)
- UACA (uveal autoantigen with coiled-coil domains and ankyrin repeats)
- SPTBN1 (spectrin beta, non-erythrocytic 1)
- ZFAND3 (zinc finger AN1-type containing 3)
- HIP1 (huntingtin interacting protein 1)
- SRSF11 (serine and arginine rich splicing factor 11)
- ITSN2 (intersectin 2)
- GBE1 (1,4-alpha-glucan branching enzyme 1)
- BCL2L1 (BCL2 like 1)
- TPR (translocated promoter region, nuclear basket protein)
- SNX9 (sorting nexin 9)
- RB1CC1 (RB1 inducible coiled-coil 1)
- MT2A (metallothionein 2A)
- TOP1 (DNA topoisomerase I)
- ATP1B1 (ATPase Na+/K+ transporting subunit beta 1)
- PFKFB3 (6-phosphofructo-2-kinase/fructose-2,6-biphosphatase 3)
- SEMA3C (semaphorin 3C)
- GULP1 (GULP PTB domain containing engulfment adaptor 1)
- VCL (vinculin)
- DCAF6 (DDB1 and CUL4 associated factor 6)
- LRBA (LPS responsive beige-like anchor protein)

Decreased expression (100):
- SPARC (secreted protein acidic and cysteine rich)
- AHNAK (AHNAK nucleoprotein)
- GAPDH (glyceraldehyde-3-phosphate dehydrogenase)
- HSPA5 (heat shock protein family A (Hsp70) member 5)
- UBC (ubiquitin C)
- FBN1 (fibrillin 1)
- IGFBP3 (insulin like growth factor binding protein 3)
- LOX (lysyl oxidase)
- ABI3BP (ABI family member 3 binding protein)
- COL5A2 (collagen type V alpha 2 chain)
- POTEF (POTE ankyrin domain family member F)
- SOD2 (superoxide dismutase 2)
- AUTS2 (activator of transcription and developmental regulator AUTS2)
- LDHA (lactate dehydrogenase A)
- COL5A1 (collagen type V alpha 1 chain)
- COL3A1 (collagen type III alpha 1 chain)
- SEMA5A (semaphorin 5A)
- COL1A2 (collagen type I alpha 2 chain)
- PHLDA1 (pleckstrin homology like domain family A member 1)
- SAMD9 (sterile alpha motif domain containing 9)
- KCNQ5 (potassium voltage-gated channel subfamily Q member 5)
- SCD (stearoyl-CoA desaturase)
- TMSB10 (thymosin beta 10)
- THBS2 (thrombospondin 2)
- SLC5A3 (solute carrier family 5 member 3)
- IFIT3 (interferon induced protein with tetratricopeptide repeats 3)
- RIGI (RNA sensor RIG-I)
- TAGLN2 (transgelin 2)
- EGFR (epidermal growth factor receptor)
- PODXL (podocalyxin like)
- ANXA2 (annexin A2)
- MRPS6 (mitochondrial ribosomal protein S6)
- FBXL7 (F-box and leucine rich repeat protein 7)
- ACTN4 (actinin alpha 4)
- SPDYA (speedy/RINGO cell cycle regulator family member A)
- TNS3 (tensin 3)
- NDRG1 (N-myc downstream regulated 1)
- CANX (calnexin)
- PDIA3 (protein disulfide isomerase family A member 3)
- ANKRD10 (ankyrin repeat domain 10)
- MEIS2 (Meis homeobox 2)
- NAV1 (neuron navigator 1)
- ADAR (adenosine deaminase RNA specific)
- LOC112694756 (uncharaterized LOC112694756)
- ARL6IP1 (ARL6 interacting reticulophagy regulator 1)
- CCND1 (cyclin D1)
- LOXL2 (lysyl oxidase like 2)
- RPS6KA2 (ribosomal protein S6 kinase A2)
- EIF4G2 (eukaryotic translation initiation factor 4 gamma 2)
- DLG1 (discs large MAGUK scaffold protein 1)
- ITGA5 (integrin subunit alpha 5)
- COL8A1 (collagen type VIII alpha 1 chain)
- SLC8A1 (solute carrier family 8 member A1)
- RSAD2 (radical S-adenosyl methionine domain containing 2)
- CDH13 (cadherin 13)
- FLNA (filamin A)
- GFPT1 (glutamine--fructose-6-phosphate transaminase 1)
- DPYSL3 (dihydropyrimidinase like 3)
- SAMD9L (sterile alpha motif domain containing 9 like)
- SDK1 (sidekick cell adhesion molecule 1)
- COL6A1 (collagen type VI alpha 1 chain)
- PKM (pyruvate kinase M1/2)
- COL18A1 (collagen type XVIII alpha 1 chain)
- JAZF1 (JAZF zinc finger 1)
- KCNMA1 (potassium calcium-activated channel subfamily M alpha 1)
- PARP14 (poly(ADP-ribose) polymerase family member 14)
- IRF2BP2 (interferon regulatory factor 2 binding protein 2)
- IQGAP1 (IQ motif containing GTPase activating protein 1)
- ZFP36L1 (ZFP36 like 1 zinc finger CCCH-type)
- CAVIN1 (caveolae associated protein 1)
- WARS1 (tryptophanyl-tRNA synthetase 1)
- DDR2 (discoidin domain receptor tyrosine kinase 2)
- SLFN5 (schlafen family member 5)
- DYNC1H1 (dynein cytoplasmic 1 heavy chain 1)
- CD109 (CD109 molecule)
- P4HB (prolyl 4-hydroxylase subunit beta)
- MNT (MAX network transcriptional repressor)
- ADAMTS6 (ADAM metallopeptidase with thrombospondin type 1 motif 6)
- ANTXR1 (ANTXR cell adhesion molecule 1)
- TENM3 (teneurin transmembrane protein 3)
- TUBB (tubulin beta class I)
- MYADM (myeloid associated differentiation marker)
- TOX (thymocyte selection associated high mobility group box)
- RPS6KC1 (ribosomal protein S6 kinase C1)
- SH3BP5 (SH3 domain binding protein 5)
- LRRC49 (leucine rich repeat containing 49)
- FSTL1 (follistatin like 1)
- SMG6 (SMG6 nonsense mediated mRNA decay factor)
- DIP2C (DIP2 acetate--CoA ligase C (putative))
- TRIM22 (tripartite motif containing 22)
- SP3 (Sp3 transcription factor)
- SERPINE2 (serpin family E member 2)
- HLA-E (major histocompatibility complex, class I, E)
- GNB4 (G protein subunit beta 4)
- TNIP1 (TNFAIP3 interacting protein 1)
- MSI2 (musashi RNA binding protein 2)
- IFIH1 (interferon induced with helicase C domain 1)
- ATP13A3 (ATPase 13A3)
- MYL6 (myosin light chain 6)
- RAB1A (RAB1A, member RAS oncogene family)
